Gene set: C2ORF78
Species: Homo sapiens
Database: Enrichr library LINCS L1000 CRISPR KO Consensus Sigs
Set type: genes differentially expressed after knockdown, knockout, mutation or overexpression of the named gene
Resource: https://maayanlab.cloud/sigcom-lincs/#/Download

Up-regulated or higher (247):
RFC2, SYNM, PAK2, CDCA4, ACE2, KDM5D, SLC6A8, AMD1, PDE8B, HMGN1, INHBB, RAD23B, AREG, ABCB6, G6PD, CBR4, TUBB2B, SERPINB1, XPO7, BMP4, IMPA2, CHI3L1, RPS4Y1, ABLIM1, CXCL9,
RBM8A, AHSG, F12, ACKR1, EREG, AQP3, STXBP2, SLC38A1, UCHL3, FAIM, COL6A1, USP9Y, NRCAM, ANXA3, EPB41L4B, NELL2, TMEM38B, SCO2, CSGALNACT1, ATP5F1D, NMU, SEMA4C, BSG, S100A8, HILPDA,
ACSL5, MFGE8, GCHFR, CST4, METRN, SPRR1A, CNN2, KYNU, NR2F1, CTSD, DUOX2, ZBTB18, AK4, HTRA1, CRIP2, RPA3, WWTR1, LOXL1, CEP70, CST1, MMD, AGPAT1, LYPD3, SERPINB5, LXN,
SPRR3, CRISP3, DNAJA3, FSCN1, KRT10, RASIP1, SLC5A6, PMEL, CDC7, KRT8, PRDX2, BIRC5, TRIM29, APOA2, RHOBTB3, KRT6B, LRRC15, KRT5, VOPP1, TUBA4A, PPP1CB, CD40, TKT, TSPO, CD8A,
NHERF1, KRT16, JCHAIN, KRT6A, SELL, NQO2, EIF1AY, SH3BGRL3, CD52, MCTP1, AFP, SREBF1, TWF2, PKIA, GJA1, LY75, FSTL1, TBC1D16, AHSP, ATP1B3, PI3, PLIN2, IFRD2, MOCOS, PREB,
ETFB, SDC1, BCL11B, HS2ST1, CXADR, TAGLN, DCT, MSL1, SERPINB4, TYRP1, ENO1, TNC, RNF43, SLCO1B3, OLFM4, SFN, LTF, S100A10, DSP, LAPTM4A, PKM, KRT13, EEF1A2, LCP1, CEMIP,
PNPLA6, SLC25A15, NUP50, MARCKS, PKP3, ABCC3, FABP4, FABP7, PAN2, BEX3, SELENBP1, FST, MARCKSL1, PLAC8, CXCL12, ID3, PITX1, CHPT1, PPA1, CKAP4, CXCL14, L1CAM, MAP7, BAX, AIMP2,
GATAD2A, CCNA2, CXCL5, ID1, NES, HMBS, PTX3, TM4SF1, TMEM158, CAD, JPT1, ATP1A1, LY6D, SOX11, KRT15, NPM3, SPRR1B, GPM6A, DPYSL3, S100A7, LCK, ADD3, CNOT7, KIF20A, NETO2,
HBD, OAZ2, RCN1, TTLL12, GCA, CNR1, IL7R, GAS1, PFDN6, GPX3, TFRC, DSC2, PRR7, THYN1, S100A9, MBOAT2, MMP12, GNAS, CLCN3, CHAC1, HIRA, ALDOA, NUCKS1, SERPINE2, CCDC47,
SLC39A14, NEBL, RIPK4, LMNB1, PODXL, LIN28A, FABP5, PRKD3, SCD, MAP3K5, CCNF, HACD2, GGA1, CD36, ABHD10, SPINK2, SRD5A1, TUBA1A, DDX3Y, LPL, HLTF, MAD2L1

Down-regulated or lower (245):
A2M, ABCG1, ACAT2, ADCY9, AGPS, AHCYL2, AKAP12, AKAP13, AKAP9, ALDH1A1, ANKRD12, ANPEP, ARAP1, ARHGAP29, ASAP2, ASCL1, ATF7IP, ATP6V1C1, ATRN, ATXN1, BCAS1, BCHE, BLNK, BPIFA1, BTK,
CCDC88A, CCL20, CCN2, CCND2, CD55, CD9, CES1, CFH, CLDN10, CLEC11A, CLEC2B, CLSTN2, COG7, COL21A1, COL4A5, COL4A6, COPS7A, CPD, CPM, CREB3L2, CRYBG3, CTTN, CYBRD1, DAPK1, DDIT3,
DEFB1, DLX5, DNAJB4, DNAJB9, DNM3, DTX4, DUSP5, EGFL6, ELL2, EMX2, ENC1, ENTPD1, EPN2, EPS8, ERGIC3, ETNK1, F13A1, F3, FAM3C, FAXDC2, FBN1, FBN2, FBXL7, FCER1G, FCGR2B,
FCGR2C, FGF13, FILIP1L, FIS1, FMOD, FRMD4B, FRY, GAB2, GABARAPL1, GAREM1, GAS6, GLA, GNAI1, GNG11, GNG7, GPRC5C, GRB14, GSN, GUCY1B1, HAL, HBEGF, HDLBP, HERPUD1, HMGCS1, HMOX1,
HOXA11, HOXC10, HSPA1A, HSPA2, HSPA6, IFI16, IFI27, IFI44L, IFI6, IFIT2, IGF2R, IGFBP2, IL1A, IL6, IL6R, IL6ST, IRF7, IRF9, IRS2, ISG15, ISLR, ITCH, ITIH5, ITM2C, JMJD1C,
KDM6A, KLHL24, KMO, LPAR1, LRRC17, MAFB, MAGEB2, MAOA, MCL1, MEIS1, MKNK1, MLF2, MNAT1, MSMB, MT1E, MT1F, MT1G, MT1H, MT1HL1, MT1X, MT2A, MTUS1, MUC5B, MX1, MYO1D,
MYOF, NAV3, NCALD, NCAM1, NFATC3, NPIPB3, NR0B1, NR3C1, NT5E, OAS2, OAS3, OFD1, OGA, OGN, OSR2, P2RX4, PDGFC, PDGFRL, PDIA4, PELI2, PKP4, PLLP, POLR2J, PPFIBP1, PPM1A,
PPP1R15A, PPP4R3A, PRNP, PTHLH, PTK2, RAB40B, RAMP1, RBPJ, RELB, RFC5, RGCC, RGS1, RIN2, RNASE1, RNASET2, RNF167, RRBP1, RYBP, SAMD9, SAT1, SCGB1A1, SCNN1A, SECISBP2L, SEM1, SERPINB2,
SERPINB7, SFTPB, SGPL1, SLC24A3, SLC39A6, SMC1A, SNAP25, SOX17, SP100, SPAG9, SPON1, SRC, SSBP2, STAT3, STEAP1, STK10, STXBP6, SULF1, SULT1C2, SYT1, TAOK3, TCF12, TEX10, TFF3, TFPI2,
THBS4, THSD7A, TIMP1, TJP2, TMEM100, TMEM230, TNFSF10, TNS1, TPP2, TPST2, TRAM1, TSPAN1, UCHL1, USP18, UVRAG, VAMP1, WASL, WFDC2, XAF1, ZNF277
